U-99194
Homo sapiens, Enrichr library LINCS L1000 Chem Pert Consensus Sigs

Set type: genes differentially expressed after treatment with a drug or compound
Resource: https://maayanlab.cloud/sigcom-lincs/#/Download

Up-regulated or higher (250):
TAGLN2, MUC16, HMG20B, POU2AF1, UCP2, BIRC5, ADGRG6, MYO5C, ZNF185, ACADM, SLC25A32, UAP1, ANXA11, SRGN, PLK2, LMNB1, FABP5, DKK1, UBE3C, SRC, HBB, PTTG1, EPB41L4B, GSDME, PMM2,
TRIP10, PSCA, TMEM131, STEAP3, FGB, KLK11, MAMLD1, S100A8, MTMR1, IPO13, NCOA2, KDM5D, CORO1A, SPRY1, DUOX2, MAGEA12, SIGLEC15, UPK1B, DHRS3, FGG, DUSP2, PEG10, GPX2, CDYL, MMP2,
RPIA, SIK1, NXN, DEPP1, SMAD3, DLGAP4, TFAP2A, RHBDF1, MBD2, COL1A2, PABPC4, BSG, NR2F6, E2F5, CPNE1, ALB, PLPP2, SUPV3L1, AKR1B10, ZNF423, KLF1, SHB, KRT19, TMPRSS11D, CAAP1,
SPRR3, LMNA, PRKAR2B, DUSP5, COL6A2, FOXD1, CPB1, SSX1, TPD52, KRT81, KAT2B, CCNF, RUBCN, B3GNT3, RPF1, HBD, CEACAM7, VTCN1, RRP12, ATF3, CEACAM5, HMGB3, KRT13, TCF7L1, CYP2E1,
SCAND1, TNFRSF17, TACC2, SLPI, KRT7, RGS4, FAM13A, BPIFA1, PON2, MTERF3, ASAP2, NUP62, EIF1AY, TMPRSS4, S100A7, JCHAIN, CYTL1, SIX1, UGT2B17, DLC1, TRIM29, HES1, ALPP, MOSPD1, MAGEA3,
WNT5B, AGRN, MUC4, SLC6A14, MED16, ZYX, LPCAT4, PSMF1, DCK, KCNN4, NREP, ARFGEF1, ECM1, ADM, ARMCX2, MARCKSL1, RASA1, MECOM, CTNND1, GABRP, FTSJ1, GEM, FZD6, NPAS2, TFAP2C,
PTGER4, EPS8L2, OLFM4, LCN2, RNF115, GALNT2, MAGEA6, PI3, ZNF217, COL6A1, TP53I3, PARVB, LYPD1, NBEA, NT5DC2, MUC5B, FGA, CDK4, MZB1, SPRR1A, MRPL15, SPRY2, IL1RN, CA12, MDFIC,
LUM, KRT16, SLC14A1, KLK12, VRK1, KANK1, GJA1, PFN2, WEE1, PCNA, BCL2L1, WWC3, RRBP1, CLGN, SSX2IP, GNAS, ARFGEF2, LSM7, PAXIP1, CDC20, SPINK1, CD9, TXNDC9, WDR3, AHSP,
CYP4B1, RRS1, VPS72, PRKD3, KRT14, ETV4, INHBB, TNFRSF21, ID1, CRNKL1, PTP4A1, NEDD9, IGFBP1, PPP4R1, FOXG1, LRRC17, RPS4Y1, C3, KIF11, PERP, EPHA2, MYBL1, LGALS3BP, GLRX5, PRR7,
ZNF706, LYPLA1, MRTO4, FABP4, ELF3, MYCL, COG2, MMD, MSLN, ELN, LMNB2, MYH10, LXN, SDC1, MYOF, AURKB, S100A9, TMOD1, GPRC5A, SUB1, GCNT3, FBLN1, NR2F1, PIP5K1B, IFNAR1

Down-regulated or lower (246):
HS3ST1 AZGP1 TREM1 IL17RB AQP9 SOD2 SLC6A15 UGT8 JAM3 CISH SPINT2 RAMP1 PHGDH HSD17B6 TARP BTK TLR4 CCR1 SCRG1 DNAJB9 RP2 HSD11B1 SKAP2 FMOD NCOA4
GPM6B AEBP1 CPM PRKCZ TMBIM6 ZEB2 SERPINA1 SEMA6A P2RY13 EDNRA ZNF721 CRYAB SERINC5 AQP1 CLEC5A FOXO1 SLC39A8 C3AR1 HS3ST2 MSMO1 POLR2I ITGAM DES TNNT1 IRS2
IGFBP2 FRY SLC1A1 BRD2 DNAJA3 FKBP14 CLC DIO2 PDGFD SLC39A14 DCLK1 PLPP1 PRRG4 NOD2 COL9A3 HMGCS1 DDIT4 ABCG1 HAL VAT1 MAGT1 SIDT2 SLCO4C1 BPHL FCGR2C
SLC3A1 PMAIP1 SORD ENPEP MAP1LC3B MMP3 TUBB6 DHX40 SLC7A11 CNOT4 PID1 MT1M HSPB8 PPFIBP1 ME1 COL11A1 DYSF MPPED2 MCAM RTN2 TXNIP SLC31A1 CAV2 ACSL1 NDRG1
MTCH1 DNAJC3 HNMT TFF3 SLC7A7 DEGS1 NEFM AMACR RGL1 P2RX4 FADS2 PLP1 PGAM1 KCNE4 FCGR2A EGR3 TSPAN8 HSPA5 ATF4 MAFG ATP6V1B2 ADAP1 SEZ6L2 TSC22D3 SLCO3A1
IFNGR1 SLC38A2 TSPYL2 KLK5 FAIM2 NEFH TIMP3 SNX10 MAOB HSPA2 SLC47A1 TCEAL2 ZNF468 THBS4 FASTKD5 KIF1A NAIP QPRT TNFAIP6 PELI2 WDR7 CYB5R3 P4HA2 AHNAK ADAMTS5
ENPP2 REEP1 DAPK1 ASRGL1 GAL HOXC6 FADS1 NSG1 DKK3 RDH11 P3H2 GATM CXCL5 NPY FGD6 ITM2A BBOX1 CAPN3 FYB1 NUPR1 TANK DLK1 VAMP1 STX1A PRUNE2
NCAM1 TFPI TSPYL5 EGLN3 MAP7 LTF TMED2 SARAF PYROXD1 SELENOW MS4A3 EIF5 FBXL12 HERPUD1 PDZK1IP1 COXFA4L2 OLFM1 TXNL4B ABHD6 SUSD5 GLB1L2 MAF CLEC7A HSPA1A SLC31A2
PJA2 CD81 CCNB1IP1 HBP1 KMO CALCRL FBXO11 SLC11A1 SLA KANSL2 PCDH17 SERINC1 RBPJ RASSF2 PDZK1 PRKCB SELENOT PLOD2 CHN2 IKZF1 SLC33A1 PEG3 PLSCR4 FILIP1L COMP
HMOX1 DIXDC1 PDE4DIP IL6R GLG1 ESYT1 TRIM2 SLC4A4 SPAG9 ST13 MSX1 INHBA ARHGAP6 GALNT11 IQGAP1 TLR2 MAFB STAR FOLR1 GREB1 EPB41L3
